Genes Changed In Corpus Callosum Of BN Vs BACHD Mice PMID31015293
Homo sapiens, Enrichr library HDSigDB Human 2021

Study: PMID:31015293
Set type: gene signatures collected for Huntington's disease research
Resource: https://www.hdinhd.org/

Genes (438):
RNF157, SYN1, SYT7, CFL2, UNC13A, ACTL6B, SPTAN1, SMYD2, CYP46A1, CCDC92B, FZD7, GFOD1, GRK2, CCKBR, SCCPDH, PLEKHA1, RPH3A, SEMA6B, FBXW7, CCDC136, NVL, CRHR1, TELO2, FIP1L1, PDE4A,
MAP3K9, DLG4, FMNL1, TMEM240, SCRT1, ZIC4, PIGN, PTP4A1, EXTL1, BRSK1, SLC8A2, MROH1, TMEM191C, TMEM191B, RAB11FIP5, ABCG4, BEGAIN, RELN, BAIAP2, TRIM36, SSBP4, MGST3, SLC44A1, TRANK1, CELSR3,
KCNQ2, CTXN1, IGLON5, DRC5, ATP1A3, SYNGR1, LRTM2, MIAT, SEPTIN5, CACNG2, CPOX, RAP1GAP2, REEP2, FAM131A, PROM1, CYP26B1, FAIM2, LIN7B, UFM1, NEURL1B, CDH19, LSAMP, CNTNAP1, GRIN2C, PPP1R15B,
KCNC1, TLCD3B, PRKCD, BBLN, PCSK2, TMEM278, NPY, STRN, KLC2, STXBP3, NUDT4, GPHRB, DACT1, UAP1L1, PI4KA, CHGA, NUP188, CHST3, KANK3, MAPK11, CLK4, ENSA, PSD, PLP1, LACTB2,
PSAT1, PAPSS1, CEP170B, PANX2, ADAM15, GNG3, ATP6V0A1, KAT2B, ARHGEF25, KIFC2, SEMA7A, ARRDC3, KLHDC3, CRTC1, DRAP1, SECISBP2L, SNX21, MIR124-1HG, KCNJ9, SIRT3, TMEM151B, NECAB3, EMC9, GALNT9, PALM,
CPNE9, NIPA1, PHOSPHO1, RAPGEF1, STX1A, SLC12A5, GRID1, GPI, CUEDC2, SLC12A2, FABP3, NEFH, CNKSR3, CEND1, THY1, PLD3, TSLIG3C, PLXDC1, GRIK5, METTL16, ARHGAP44, CNIH2, C1QL2, BMERB1, RIMS3,
RNF13, MYH7B, GRIN1, RREB1, SEMA4D, ANKRD34A, QKI, PLCH2, RUSC1, ENO2, INA, ITPKA, EEF1A2, FAM163B, TAGLN3, UHMK1, FNDC4, MCF2L, SLC30A3, KCNC3, CAMTA2, NRGN, SRRM3, GPHRA, CFAP44,
KCNMB4, ARRB1, CASZ1, ATCAY, INPP5J, CNOT6, INSM1, RAB3A, CAMK2N1, VEGFB, ASPA, NELFE, IMPDH1, ZMAT4, SNPH, MNS1, KCNJ11, ADCY1, IER5L, NRSN1, YPEL2, SPARCL1, KCTD17, DACT2, CACNA1C,
EFHD2, EPHA10, CLEC2L, ARHGDIG, ELAPOR1, MAMDC2, SNHG11, CACNA1H, JAM3, CAMK2N2, SGSM3, PVALB, LRP6, SIPA1L1, DLK1, STX1B, GFRA4, DLGAP4, R3HDM2, RBFOX3, CLSTN3, PLEKHG5, KCNS1, CPLX1, CLTB,
RPS6KL1, LAMP2, SYNGR3, PODXL2, SPTBN2, CXCL14, DEGS1, INSYN1, MATK, TRIM46, TSPAN2, EMILIN2, JPH3, CCDC149, PAICS, CLDN5, GDF1, SNURF, IGFBP6, RBPJ, CCDC184, PTMS, NUP214, RELL2, KCNAB2,
RIMBP2, TMEM145, KCNC4, SYT13, ENPP4, BTBD2, GAB1, DNM1, PDLIM7, CRACD, MAP3K10, SULT4A1, CDK5R2, STXBP1, ADIPOR2, TUBG1, RHBDL1, ENDOD1, ANP32E, SYT12, INPP5E, LPCAT4, HLF, INHA, MPPED1,
RCBTB1, GNAI1, LYNX1-SLURP2, CA7, KCNAB3, CAMK2A, VANGL1, EPOP, PTPRN2, SNCB, RAPGEFL1, EDIL3, ESAM, TMCC3, DAAM1, UGT8, IQSEC3, RAB6B, MAL, C1QTNF4, SIDT1, PIGA, RNASEH2C, RTN2, GJB6,
PRR36, LIMA1, FBXO41, PACSIN1, CALB2, KCNH3, ANKRD33B, GPR107, CCK, DNAJC27, TMEFF2, INKA2, SH3BP1, SH2D3C, CHRD, MOBP, ANKRD13D, TUT4, GNG13, TGFA, CACNG3, DGKZ, SPTBN4, SNX32, WDPCP,
ADARB1, MAST2, PRKAR1B, TRIM59, TTC7B, DMTN, ABHD8, HIVEP2, TRPM2, MTMR2, CAV1, DIPK1B, EOMES, ADGRB2, SNX33, VAMP1, TMEM179, RASL10A, CCP110, RTN4R, GAPDH, TMEM25, FAM177A1, CX3CL1, CHPF,
ERMN, CARMIL2, GJC3, SNRPN, LIME1, VWA5B2, AP3B2, CD24, NPAS1, RPL38, HK1, VAMP2, FSD1, TMED2, PPFIA3, FXYD7, MEG3, GRINA, PCNX2, CDC37L1, MTUS1, RNF208, CNIH3, BAALC, CLSTN1,
TUBB3, GOLGA7, CLIC4, VPS4B, MICAL2, SCN8A, CEP97, LYNX1, DAGLA, DLGAP3, KMT5A, STMN3, CIT, ING2, TRIM13, ATP2B2, FPGT, FOCAD, UNC5A, NOM1, CABP1, SGTB, PIP5K1C, CACNB3, MLLT10,
BEND6, SLC25A18, LINC02210-CRHR1, TUBA4A, TSHZ2, PTPRN, BCAR3, LRRC73, SLC6A17, ABCC8, YPEL4, CKMT1B, GNAI3, ZNF385A, PRPS2, CAMK2G, IMP3, ANLN, STAC2, AGAP3, TUBG2, CKMT1A, SYNPO, DIRAS1, NCOA6,
SCN1B, ASPNAT, NCS1, CORO6, ZNF385B, PICALM, ROBO3, GPR162, EMX1, RDX, GPRIN1, KALRN, PITPNM3
